Organism: Homo sapiens
Source: Harmonizome dataset CMAP Signatures of Differentially Expressed Genes for Small Molecules
Set type: small molecule perturbation
Association: gene-small molecule associations by differential expression of gene following small molecule perturbation
Measurement: gene expression by microarray

Increased expression (98):
- ABR (ABR activator of RhoGEF and GTPase)
- AGGF1 (angiogenic factor with G-patch and FHA domains 1)
- ALG13 (ALG13 UDP-N-acetylglucosaminyltransferase subunit)
- ANKRD12 (ankyrin repeat domain 12)
- AP2B1 (adaptor related protein complex 2 subunit beta 1)
- AP3M2 (adaptor related protein complex 3 subunit mu 2)
- ARAP2 (ArfGAP with RhoGAP domain, ankyrin repeat and PH domain 2)
- ARHGEF5 (Rho guanine nucleotide exchange factor 5)
- ARL1 (ARF like GTPase 1)
- ATP13A3 (ATPase 13A3)
- BAX (BCL2 associated X, apoptosis regulator)
- BCL3 (BCL3 transcription coactivator)
- CCDC91 (coiled-coil domain containing 91)
- CDC42EP4 (CDC42 effector protein 4)
- CDR2L (cerebellar degeneration related protein 2 like)
- CEP63 (centrosomal protein 63)
- CHAC1 (ChaC glutathione specific gamma-glutamylcyclotransferase 1)
- CITED2 (Cbp/p300 interacting transactivator with ED-rich tail 2)
- CLUHP3 (CLUH pseudogene 3)
- COQ6 (coenzyme Q6, monooxygenase)
- CYP1B1 (cytochrome P450 family 1 subfamily B member 1)
- DCUN1D2 (defective in cullin neddylation 1 domain containing 2)
- DDIT3 (DNA damage inducible transcript 3)
- DHRS2 (dehydrogenase/reductase 2)
- DIAPH1 (diaphanous related formin 1)
- DNAJC8 (DnaJ heat shock protein family (Hsp40) member C8)
- DRC8 (dynein regulatory complex subunit 8)
- DUS4L (dihydrouridine synthase 4 like)
- EGR3 (early growth response 3)
- ELOA (elongin A)
- FHL1 (four and a half LIM domains 1)
- FXR2 (FMR1 autosomal homolog 2)
- GATAD2A (GATA zinc finger domain containing 2A)
- GGA3 (golgi associated, gamma adaptin ear containing, ARF binding protein 3)
- H2AC14 (H2A clustered histone 14)
- HIRA (histone cell cycle regulator)
- HPS4 (HPS4 biogenesis of lysosomal organelles complex 3 subunit 2)
- IFNAR2 (interferon alpha and beta receptor subunit 2)
- IKBKG (inhibitor of nuclear factor kappa B kinase regulatory subunit gamma)
- INAVA (innate immunity activator)
- JMJD1C (jumonji domain containing 1C)
- JPT2 (Jupiter microtubule associated homolog 2)
- JRK (Jrk helix-turn-helix protein)
- KAT6B (lysine acetyltransferase 6B)
- KIF1C (kinesin family member 1C)
- KLF6 (KLF transcription factor 6)
- KLHL36 (kelch like family member 36)
- MAP6D1 (MAP6 domain containing 1)
- MECR (mitochondrial trans-2-enoyl-CoA reductase)
- METTL5 (methyltransferase 5, N6-adenosine)
- MLLT3 (MLLT3 super elongation complex subunit)
- MOB1A (MOB kinase activator 1A)
- MTHFS (methenyltetrahydrofolate synthetase)
- MUC1 (mucin 1, cell surface associated)
- MVK (mevalonate kinase)
- NAA35 (N-alpha-acetyltransferase 35, NatC auxiliary subunit)
- NAB2 (NGFI-A binding protein 2)
- NAGLU (N-acetyl-alpha-glucosaminidase)
- NPM3 (nucleophosmin/nucleoplasmin 3)
- NSFL1C (NSFL1 cofactor)
- NUMB (NUMB endocytic adaptor protein)
- OSBPL1A (oxysterol binding protein like 1A)
- P2RY6 (pyrimidinergic receptor P2Y6)
- PALS2 (protein associated with LIN7 2, MAGUK p55 family member)
- PAQR6 (progestin and adipoQ receptor family member 6)
- PC (pyruvate carboxylase)
- PCYT2 (phosphate cytidylyltransferase 2, ethanolamine)
- PEX10 (peroxisomal biogenesis factor 10)
- PEX16 (peroxisomal biogenesis factor 16)
- PEX26 (peroxisomal biogenesis factor 26)
- PHF20L1 (PHD finger protein 20 like 1)
- PIP5K1A (phosphatidylinositol-4-phosphate 5-kinase type 1 alpha)
- PLEKHB2 (pleckstrin homology domain containing B2)
- PLPP3 (phospholipid phosphatase 3)
- PPP3R1 (protein phosphatase 3 regulatory subunit B, alpha)
- PRIM2 (DNA primase subunit 2)
- PRKCSH (PRKCSH beta subunit of glucosidase II)
- RAD23A (RAD23 nucleotide excision repair protein A)
- RASGRP1 (RAS guanyl releasing protein 1)
- RBM3 (RNA binding motif protein 3)
- RPL37A (ribosomal protein L37a)
- RUFY3 (RUN and FYVE domain containing 3)
- SAT1 (spermidine/spermine N1-acetyltransferase 1)
- SHARPIN (SHANK associated RH domain interactor)
- SIGMAR1 (sigma receptor chaperone 1)
- SIKE1 (suppressor of IKBKE 1)
- SMC2 (structural maintenance of chromosomes 2)
- SNAPC3 (small nuclear RNA activating complex polypeptide 3)
- SNX13 (sorting nexin 13)
- TFIP11 (tuftelin interacting protein 11)
- TMCO6 (transmembrane and coiled-coil domains 6)
- TWF1 (twinfilin actin binding protein 1)
- USP6NL (USP6 N-terminal like)
- WDCP (WD repeat and coiled coil containing)
- ZBTB40 (zinc finger and BTB domain containing 40)
- ZNF318 (zinc finger protein 318)
- ZNF675 (zinc finger protein 675)
- ZNF787 (zinc finger protein 787)

Decreased expression (100):
ING3, POTEKP, IFNGR2, QPRT, XRCC1, WRN, B3GNT2, PUS3, RUSF1, GDPD3, COG4, AP4M1, PEX13, SLC2A10, MPZL2, H2BC10, ZMAT5, MGMT, GTF2I, APPL1, TMEM51, TIMP2, DYNC1H1, DECR2, RNF111,
IER3IP1, C1GALT1, RLF, RPL36, CLDN4, RPUSD2, ZNF322P1, TRIM52, DMTF1, TBC1D31, PFAS, OCLN, SEZ6L2, ZDHHC4, BPHL, ZNF665, STIMATE, SETD6, SLC39A1, COCH, RGP1, NEIL3, ELP3, RPL23AP7, FOCAD,
SLC19A2, NUP153, NXN, VPS37C, RNF25, RWDD2A, SEC22A, ZKSCAN4, ZNF654, CDIPT, MKLN1, PP14571, CSAD, BCAS3, HINFP, ANO10, LIMA1, PHLDA3, DIP2A, TXNRD1, MED18, YAP1, ZCCHC8, CCNT1, MTCH1,
RINT1, HAUS4, CCDC170, RAB13, CTSD, RGS19, FYCO1, CDK9, MANSC1, ZBTB24, KLF3, PHF11, KIF15, KBTBD4, TMEM267, TMA16, ZFAND3, SLC16A6, FAM193B, SRSF8, CCSER2, SYNGR3, SAMHD1, ZC3H7A, C2CD5

Gene list: doxycycline-1113
